Silenced gene: LYAR
Species: Homo sapiens
Database: CM4AI KOLF21J CRISPRi Gene Perturbation Atlas, Harmonizome

Up-regulated genes (246):
RALY, PWP1, ADGRE3, FSIP1, KLK14, TNFRSF19, RPS3A, CTXND2, GPR52, SPP1, LRRC73, PARD6A, RNF122, SYT15B, AP2S1, GPS1, RUFY4, SMIM38, SPHK1, RHBDD2, NUTM2F, PCDHGB7, CIRBP, CIMAP1D, NOP10,
REC8, MKRN3, MT4, RPS15A, MYBPHL, RAB7B, ADH1A, PDK4, WDR64, LRRD1, H3C13, CNTN1, GP2, IL21R, KCNK4, NPR3, SPDYE18, SPMIP11, FAM240C, FGF6, CLXN, SLFN12L, ZNF417, B4GALNT2, GP1BB,
PSMG2, SDCBP, KCNK16, FOXD1, BTC, UGT1A8, MIMS2, ZNF410, PDIA2, TSACC, CFHR1, LRRC74A, USP31, TMEM270, EDN2, ASS1, CLEC14A, ACE2, EVI2A, CD28, AKIRIN2, MED19, GTSF1, INTS8, PHF24,
NXPE4, CNST, KCNA6, L1CAM, RPL36AL, CES5A, STOML2, LAMB3, VN1R1, TMEM41A, DCN, MAGEB16, ITGA10, LARP6, ANXA10, CPB2, HEXIM2, PRRT1B, PKD2L1, CD5, KIF20A, UQCRFS1, CAMTA2, MYOM2, IGFL3,
MC5R, ZNF662, PTGIR, HBEGF, PRDX1, DERPC, GCSAML, RAB20, C1D, HSD3B1, EOMES, SMPDL3B, SAP25, LRRCC1, TMEM132D, FAM9B, AKNAD1, SIGLEC9, OTUB1, GASK1B, MYH7B, LRRC46, KCNH3, H2AP, ASF1B,
TICAM1, ADGRF5, ISM1, HAND2, KCNK3, SPATA31C1, NR1I3, CFAP90, RPS18, PLET1, PLA2G4D, CD9, SPDYE9, CCNA1, ZNF284, TIMD4, SEC31B, PCDHGC3, H2BC3, BCL2L2, CLCA1, CHRNA1, PPY, ADAMTS9, AQP10,
PTGS2, C11orf86, CORT, ADCYAP1, SPMIP7, SIGLEC10, RASA4, HSPA1L, CCDC117, SRL, FOSB, PLA2G7, CRLF2, LHFPL7, MEOX2, AKAP17A, DNAI4, UQCC3, TMEM255A, GPR4, ISCA1, S100B, POLB, NUDT5, ALKBH1,
ZCCHC12, NDUFAF5, COPS8, B3GNT6, NPFFR1, COX6C, SLC6A17, ARL2, UGT2A1, NKPD1, TMEM71, ANKRD55, RPL5, TEX101, S100A1, POTEI, UGT2B4, MRPS7, FSCN2, HTRA4, FPR2, NFAM1, EFHB, SNRPN, RPS10,
ATP1A4, MYOM3, VTCN1, RPS16, GABRA4, KRT15, ITGA8, CEACAM16, IL2RB, FRG2C, PLPP4, LOC124903317, CACNB1, GALNT5, UBE2V1, FAM9C, PRRT4, TBX10, HBG2, C10orf143, DDX39A, C1orf232, CKM, PODN, RPS8,
PCDH8, DSG3, ZNF605, SP110, RPS7, GJB1, DKK2, IGFL2, CDADC1, VWA3B, SLC6A13, HEY1, SGCG, TMEM86B, PSMB4, IL17B, SLC2A5, EBF3, TUBA4A, VWA5B2, PXDNL
